metformin-2
Homo sapiens, Enrichr library Old CMAP

Set type: genes differentially expressed after treatment with a drug or compound
Resource: http://www.broadinstitute.org/cmap/

Up-regulated or higher (100):
- ACBD4 (acyl-CoA binding domain containing 4)
- ADD2 (adducin 2)
- APAF1 (apoptotic peptidase activating factor 1)
- APC (APC regulator of Wnt signaling pathway)
- ARFGEF2 (ARF guanine nucleotide exchange factor 2)
- BPHL (biphenyl hydrolase like)
- CALML3 (calmodulin like 3)
- CBFA2T2 (CBFA2/RUNX1 partner transcriptional co-repressor 2)
- CCDC85B (coiled-coil domain containing 85B)
- CCN4 (cellular communication network factor 4)
- CD248 (CD248 molecule)
- CHRM4 (cholinergic receptor muscarinic 4)
- CIITA (class II major histocompatibility complex transactivator)
- CLUHP3 (CLUH pseudogene 3)
- CORT (cortistatin)
- COX5B (cytochrome c oxidase subunit 5B)
- DELE1 (DAP3 binding cell death enhancer 1)
- DMC1 (DNA meiotic recombinase 1)
- DST (dystonin)
- DUS2 (dihydrouridine synthase 2)
- EDA2R (ectodysplasin A2 receptor)
- EEF1D (eukaryotic translation elongation factor 1 delta)
- EIF5A (eukaryotic translation initiation factor 5A)
- ELF4 (E74 like ETS transcription factor 4)
- ELP6 (elongator acetyltransferase complex subunit 6)
- FGA (fibrinogen alpha chain)
- FHL1 (four and a half LIM domains 1)
- FLNC (filamin C)
- FOXRED2 (FAD dependent oxidoreductase domain containing 2)
- FTCD (formimidoyltransferase cyclodeaminase)
- GAB2 (GRB2 associated binding protein 2)
- GIMAP5 (GTPase, IMAP family member 5)
- GLRA2 (glycine receptor alpha 2)
- HCG2P7
- HMX1 (H6 family homeobox 1)
- IL1B (interleukin 1 beta)
- ING4 (inhibitor of growth family member 4)
- ITGA5 (integrin subunit alpha 5)
- JPT2 (Jupiter microtubule associated homolog 2)
- KLRD1 (killer cell lectin like receptor D1)
- KRT75 (keratin 75)
- LHX6 (LIM homeobox 6)
- LOC100128640
- LOC100129503
- LOC100133109
- LOC100287076
- LOC729164
- LUZP1 (leucine zipper protein 1)
- MGAT3 (beta-1,4-mannosyl-glycoprotein 4-beta-N-acetylglucosaminyltransferase)
- OPCML (opioid binding protein/cell adhesion molecule like)
- PCBP2 (poly(rC) binding protein 2)
- PCSK7 (proprotein convertase subtilisin/kexin type 7)
- PLCD1 (phospholipase C delta 1)
- PLCG1 (phospholipase C gamma 1)
- PLD1 (phospholipase D1)
- POLG (DNA polymerase gamma, catalytic subunit)
- PRB1 (proline rich protein BstNI subfamily 1)
- PRODH (proline dehydrogenase 1)
- PROZ (protein Z, vitamin K dependent plasma glycoprotein)
- PRRC2C (proline rich coiled-coil 2C)
- RANBP1 (RAN binding protein 1)
- RHO (rhodopsin)
- RIPOR1 (RHO family interacting cell polarization regulator 1)
- RMND5B (required for meiotic nuclear division 5 homolog B)
- RPAIN (RPA interacting protein)
- RPL14 (ribosomal protein L14)
- RPL27A (ribosomal protein L27a)
- RPLP2 (ribosomal protein lateral stalk subunit P2)
- RPS11 (ribosomal protein S11)
- RRBP1 (ribosome binding protein 1)
- RRP12 (ribosomal RNA processing 12 homolog)
- RUFY3 (RUN and FYVE domain containing 3)
- S100A1 (S100 calcium binding protein A1)
- S100A12 (S100 calcium binding protein A12)
- SEMA3F (semaphorin 3F)
- SEZ6L (seizure related 6 homolog like)
- SFI1 (SFI1 centrin binding protein)
- SH2D2A (SH2 domain containing 2A)
- SIGLEC15 (sialic acid binding Ig like lectin 15)
- SIRPA (signal regulatory protein alpha)
- SLC29A3 (solute carrier family 29 member 3)
- SLC30A1 (solute carrier family 30 member 1)
- SLC66A3 (solute carrier family 66 member 3)
- SLC67A1-AS (SLC67A1 antisense RNA)
- SNX11 (sorting nexin 11)
- SOD3 (superoxide dismutase 3)
- STAB1 (stabilin 1)
- STARD8 (StAR related lipid transfer domain containing 8)
- TCP11L1 (t-complex 11 like 1)
- TFAP4 (transcription factor AP-4)
- TGM2 (transglutaminase 2)
- THY1 (Thy-1 cell surface antigen)
- TM2D1 (TM2 domain containing 1)
- TM4SF4 (transmembrane 4 L six family member 4)
- TSPAN32 (tetraspanin 32)
- UBE2I (ubiquitin conjugating enzyme E2 I)
- WAS (WASP actin nucleation promoting factor)
- WDTC1 (WD and tetratricopeptide repeats 1)
- ZNF528 (zinc finger protein 528)
- ZNF589 (zinc finger protein 589)

Down-regulated or lower (100):
- ARMCX3 (armadillo repeat containing X-linked 3)
- ERN2 (endoplasmic reticulum to nucleus signaling 2)
- MAPK3 (mitogen-activated protein kinase 3)
- GREB1L (GREB1 like retinoic acid receptor coactivator)
- UQCC1 (ubiquinol-cytochrome c reductase complex assembly factor 1)
- ARHGEF10L (Rho guanine nucleotide exchange factor 10 like)
- BTBD3 (BTB domain containing 3)
- GBA1LP (glucosylceramidase beta 1 like, pseudogene)
- MYO1D (myosin ID)
- CNKSR1 (connector enhancer of kinase suppressor of Ras 1)
- APOBEC2 (apolipoprotein B mRNA editing enzyme catalytic subunit 2)
- NABP2 (nucleic acid binding protein 2)
- MEX3C (mex-3 RNA binding family member C)
- WASHC3 (WASH complex subunit 3)
- MRPS15 (mitochondrial ribosomal protein S15)
- LTN1 (listerin E3 ubiquitin protein ligase 1)
- BTBD2 (BTB domain containing 2)
- NIP7 (nucleolar pre-rRNA processing protein NIP7)
- PRPH2 (peripherin 2)
- MT4 (metallothionein 4)
- GOLM1 (golgi membrane protein 1)
- RPAP3 (RNA polymerase II associated protein 3)
- HERC2 (HECT and RLD domain containing E3 ubiquitin protein ligase 2)
- CCDC85C (coiled-coil domain containing 85C)
- DCPH1 (damage control phosphatase 1)
- ILKAP (ILK associated serine/threonine phosphatase)
- IRF6 (interferon regulatory factor 6)
- POLD4 (DNA polymerase delta 4, accessory subunit)
- TANC2 (tetratricopeptide repeat, ankyrin repeat and coiled-coil containing 2)
- USB1 (U6 snRNA biogenesis phosphodiesterase 1)
- ECT2 (epithelial cell transforming 2)
- PSMB10 (proteasome 20S subunit beta 10)
- DNAJA2 (DnaJ heat shock protein family (Hsp40) member A2)
- HNRNPH2 (heterogeneous nuclear ribonucleoprotein H2)
- JADE3 (jade family PHD finger 3)
- HDAC1 (histone deacetylase 1)
- THAP7 (THAP domain containing 7)
- WRN (WRN RecQ like helicase)
- HINFP (histone H4 transcription factor)
- MYL12B (myosin light chain 12B)
- POGLUT1 (protein O-glucosyltransferase 1)
- WDR19 (WD repeat domain 19)
- MYOZ1 (myozenin 1)
- FBXL14 (F-box and leucine rich repeat protein 14)
- PIK3CA (phosphatidylinositol-4,5-bisphosphate 3-kinase catalytic subunit alpha)
- ADAM9 (ADAM metallopeptidase domain 9)
- SPDL1 (spindle apparatus coiled-coil protein 1)
- PKD2 (polycystin 2, transient receptor potential cation channel)
- PRELID3B (PRELI domain containing 3B)
- LAIR2 (leukocyte associated immunoglobulin like receptor 2)
- CNTN1 (contactin 1)
- TMOD3 (tropomodulin 3)
- UEVLD (UEV and lactate/malate dehyrogenase domains)
- MAGT1 (magnesium transporter 1)
- CCNP (cyclin P)
- PLGRKT (plasminogen receptor with a C-terminal lysine)
- INTS12 (integrator complex subunit 12)
- AP3M2 (adaptor related protein complex 3 subunit mu 2)
- TTF2 (transcription termination factor 2)
- EPM2AIP1 (EPM2A interacting protein 1)
- TUBB2A (tubulin beta 2A class IIa)
- POLR3F (RNA polymerase III subunit F)
- EZH2 (enhancer of zeste 2 polycomb repressive complex 2 subunit)
- POLG2 (DNA polymerase gamma 2, accessory subunit)
- ARNT2 (aryl hydrocarbon receptor nuclear translocator 2)
- C9orf78 (chromosome 9 open reading frame 78)
- ZFAND1 (zinc finger AN1-type containing 1)
- DUSP22 (dual specificity phosphatase 22)
- UBA2 (ubiquitin like modifier activating enzyme 2)
- CDK9 (cyclin dependent kinase 9)
- GNL2 (G protein nucleolar 2)
- MTMR6 (myotubularin related protein 6)
- TAF11 (TATA-box binding protein associated factor 11)
- MSMO1 (methylsterol monooxygenase 1)
- LYRM2 (LYR motif containing 2)
- SMYD5 (SMYD family member 5)
- DYRK3 (dual specificity tyrosine phosphorylation regulated kinase 3)
- URGCP (upregulator of cell proliferation)
- AQP8 (aquaporin 8)
- PKIA (cAMP-dependent protein kinase inhibitor alpha)
- MRPS31 (mitochondrial ribosomal protein S31)
- KCNC3 (potassium voltage-gated channel subfamily C member 3)
- DNAJB6 (DnaJ heat shock protein family (Hsp40) member B6)
- GBE1 (1,4-alpha-glucan branching enzyme 1)
- SLC25A24 (solute carrier family 25 member 24)
- FAM114A2 (family with sequence similarity 114 member A2)
- EXOC3 (exocyst complex component 3)
- MRPL19 (mitochondrial ribosomal protein L19)
- ACTR6 (actin related protein 6)
- WDR11 (WD repeat domain 11)
- ADM2 (adrenomedullin 2)
- NUP153 (nucleoporin 153)
- PHC1 (polyhomeotic homolog 1)
- CFAP70 (cilia and flagella associated protein 70)
- VPS33A (VPS33A core subunit of CORVET and HOPS complexes)
- TAOK1 (TAO kinase 1)
- MNT (MAX network transcriptional repressor)
- TTC13 (tetratricopeptide repeat domain 13)
- ACTL6A (actin like 6A)
- PRKRA (protein activator of interferon induced protein kinase EIF2AK2)
